CDK19 knockdown human GSE32108 sample 1927
Homo sapiens, Enrichr library Gene Perturbations from GEO

Study: GSE32108
Set type: genes differentially expressed after knockdown, knockout, mutation or overexpression of the named gene
Resource: http://www.ncbi.nlm.nih.gov/geo/

Up-regulated or higher (370):
CHML, NNMT, MGAT4B, HIGD1A, HSP90AA1, EIF3E, RNASEK, ATP6V1E1, ATP6V0D1, TRIAP1, GGH, CCT4, UBA52, RPL17, SCAND1, CDK6, PSMB7, TMEM138, PGRMC1, SKP1, HIF1A, IMPA2, CD63, SLC25A3, PSMB4,
CD59, CNPY2, RPL32, PABPC1, LCLAT1, AASDHPPT, ANXA2, FAU, MMADHC, PHB2, NDUFB9, UBC, MAGEA3, PRDX1, EBAG9, ZNG1A, RPL15, KTN1, PFN2, BASP1, ATP6V0E1, TMBIM6, SSR4, SYNGR2, H3-3B,
GPI, RCN1, APEX1, CYC1, IARS1, TSPAN6, ARL6IP1, SOD1, SRGN, SLC38A1, HLA-A, UHMK1, DAP3, MAN2A1, CRIM1, METTL23, TGOLN2, SSR1, C1orf122, SSR2, NGRN, RAB10, M6PR, GPX1, CAV1,
NPTN, CCT2, RPL29, F8A1, BTBD3, GOLPH3, ROMO1, SLC25A5, UPP1, VMA21, ADRM1, SNRNP25, NDUFB1, ENO1, TUBB, ADAM10, BCAT1, EMC6, MRPL17, MLLT11, RAP1B, TRMT112, NAA38, LOC100129361, TP53I3,
LAPTM4B, RAB34, NAXE, ADM, ALDOA, ATP5F1B, TOMM6, CCND3, JTB, EEF1G, HIKESHI, ACTG1, LTAP1, UQCRH, EPDR1, COTL1, NOP10, SPDL1, TMSB10, BTBD1, SBDS, SNRPD2, UQCR10, UBE2N, DDX21,
SF3B5, GHITM, SLC7A5, GYG1, CCDC6, TXNRD1, AKR1C2, HS6ST2, HSPA13, PNMA1, COX6B1, SLC9A6, GEMIN6, YWHAG, ODC1, TSPAN8, BCAP31, ORMDL2, TRIM16, KIFBP, MARCKSL1, NEU1, POLR2L, MARCKS, TMX2,
WNT5A, STRAP, JPT1, MRPS33, DHCR24, TRIM44, CHCHD2, CDIPT, HSPB8, CCN1, LYRM1, CXCR4, NQO1, MRPL14, MESD, CUTA, YWHAQ, ATP5MJ, SRP9, CDKN1A, MAPK6, TUBA4A, TM2D2, MT1F, ATP5PB,
IMP3, BRI3BP, C12orf57, MCM6, PPIF, GNG11, VCL, EFEMP1, PSME1, ANXA1, AKR1C1, PARK7, AARS1, NDUFS5, ATRAID, TPD52, MGST3, ACTR3, SMNDC1, SELENOS, FHL2, TUBB4B, RNF4, HSPA5, FIS1,
PLS3, C1D, MT1X, SEC61A1, CD164, PTTG1IP, TIMM8B, GMFB, IGFBP3, MRPL15, TOMM7, MAGEA6, COX8A, LPL, ATP6V0B, COXFA4, MRPL33, TMSB4X, ZDHHC6, RTN4, SNX3, HSPA1A, MRPL40, PNP, LOC100289026,
VAMP3, FSTL1, SNX17, PRDX6, BZW2, MT1E, ADI1, RPN2, ATP6V1D, STOM, PTP4A2, LRRC8D, DNTTIP2, CAPN2, SERPINE1, BST2, TPT1, SLC35A5, ISCA1, MRPS30, CTSC, PSMB3, GTF3C6, GDI2, PSMA1,
SNAPIN, CCT3, CNIH1, FEN1, DYNLT1, TIMP4, EIF3CL, RPL19, NDUFB10, MAP1LC3B, STARD7, TFRC, PSMB5, RPS27L, CMC2, AKR1B1, FYTTD1, CSNK2B, TMEM106C, CCN2, EDF1, B2M, EIF2S2, SWI5, GCSHP5,
TAX1BP3, RPL30, CD24, MT1H, AKR1C3, LOC100505584, STUB1, TXNDC5, TOMM20, TOMM5, HSPH1, CSRP2, REEP5, SLC3A2, PRDX4, PFN1, ATP5MK, GPX4, TMEM123, TNFRSF12A, AMZ2, TDP2, AGO2, UQCRFS1, HSPA8,
GNG5, ATP6V1G1, GLO1, CSTB, PGAM1, VPS25, H3P6, EMG1, DYNLL1, RPL36AL, SRSF2, OAZ1, RAB5IF, SLC10A3, UQCRQ, POP7, TXN, HEBP1, ISCU, HINT1, RPS3A, PSMA4, LGALS1, TUBA1A, UBB,
MT2A, GLA, KRT18, ZMPSTE24, MRFAP1, ATP5MG, FTL, UBA2, BEX3, EID1, TMEM258, SPCS1, SRXN1, ZDHHC16, ATXN10, SFN, PUDP, PSMA6, DNAJB1, CLTC, DCPH1, CREG1, MRPL36, PSMC2, LDHB,
GABARAP, DNAJA1, LAMTOR1, YWHAB, SDC2, MCM2, EIF1, MT1HL1, NORAD, GALNT1, HSPA1B, TMEM97, TALDO1, EFR3A, NDUFB5, ATP1B1, POLR2G, CHCHD1, SYPL1, USP1

Down-regulated or lower (230):
SMS, RPF2, PFKM, CDC20, HNRNPA3, PRSS21, RPLP0P6, CD83, RPL41, RPLP1, NDRG1, CENPA, RPL27A, EEF2, ARPC1B, ATP1B3, CYP51A1, PCSK9, CTH, MT-CO1, RPL12, YBX1, MACROD1, PTP4A1, DLGAP5,
CDCA5, RPS18, SDHA, FBL, CES1, SNRPD3, FLNA, CAPG, ACAT2, SIK1, SPAG5, SUMO3, KIF20A, ADIPOR1, RPS17, LPCAT1, H4C3, EEF1A1P9, RPS29, PTMA, GAGE8, RPS13, CD55, MT-CO2, RPL4,
H1-10, SHLD2, PRR11, RPL36A, EIF4A3, SLC25A6, PLK1, RPS7, CUL4A, UQCRC2, CGA, RPS4X, ATF4, SSRP1, RPL14, HDGF, H2BC12, PRPS1, IARS2, MLF2, ACTN4, S100P, RPS23, FTH1P5, PKD1P1,
SRP14, ERP29, ALDOC, NUP93, NPC2, RPS24, SLIRP, HNRNPH3, UGDH, PLAC8, TRIM29, AHRR, DCAF6, RPL23A, SETP4, SNHG6, LINC00473, SGK1, SDHAP1, PKMYT1, RABGGTB, HDAC2, PLIN3, HSP90B1, HMGCS1,
PTTG1, MSMO1, DDIT4, NPR3, GNL3, EEF1B2, FTH1, SNHG19, TRIP13, GMNN, IDI1, SLF1, VWA5A, TUBA1B, GAGE12I, CDC25B, OPN3, EEF1D, RPL3, RCN2, PET100, LCN15, DBI, RPL35A, PIM3,
RPL8, MXI1, RTRAF, TPX2, DYNLT3, TMEM147, CDK2AP1, NDUFA1, HNRNPA1P10, MCUR1, ID1, MN1, RPS20, H19, DUSP2, PTMAP5, NHP2, GAGE12C, MCM3, RGS2, LDHA, TRIM28, UBE2C, PDHB, RPL21,
HNRNPA1, PPP1CB, FAM162A, MT-ND2, FDPS, ANP32B, SNRPF, PFDN2, KDELR3, PRDX5, PPDPF, ERO1A, TKT, MT-ATP6, YWHAE, MSN, RPL37, SAPCD2, NOP53, ID3, RPL22L1, CRIP1, HSPB1, LY6E, RPL22,
RPS2, RPS3, PTGES3, RAD51AP1, ATP5ME, DNAJB11, MRPS21, TOP2A, SLC16A6, RPL13A, RPL5, MT-ND3, MIR1244-3, EEF1A2, ALYREF, SCD, H2BC12L, AQP3, RPL11, BSG, GANAB, RPL39, NDUFS6, RPS27, EEF1A1,
COPRS, HMGB1, ANLN, EMP3, KRT17, PPP1CC, HMGN1, NUCB1, MYBL2, ACAT1, GAPDH, CCN5, KLF4, HNRNPUL1, CASP9, ARHGDIB, PRC1, RAN, RTL8C, EIF4A2, RPL34, FSTL3, MCM7, MT-ND4, CALR,
HMGA1, ZNF580, ASS1, CKS1B, RPS25
